# CPC014 MCF7 6H-p0030-10.0

Organism: Homo sapiens
Source: Enrichr library LINCS L1000 Chem Pert
Set type: genes differentially expressed after treatment with a drug or compound
Resource: https://clue.io/

Up-regulated or higher (28):
IER3IP1 STIMATE CEP104 ANKRD12 BSPRY LOXL1 PTK2B MEAK7 EDA APMAP WWC2 DKFZP434A062 ZNF586 SMG7-AS1 HSP90B1 ATP2B4 EP300 ERLIN1 NCKAP1 ZC3H7B CDC14B CDHR1 NOX4 UBE3B DICER1
ADH5 HSPH1 MBNL2

Down-regulated or lower (23):
ABHD5, ADAMTS7, ARID5B, ASMT, CALU, CCNH, CHRNG, COPS8, DPT, DTNB, ELAVL1, ERAP1, FDFT1, GFPT2, HS3ST1, MNAT1, RAC2, SESN1, SGF29, SMC3, SMNDC1, TMCO1, ZNF451
